MCF7_SNS-314 Mesylate_10µM_24h
Homo sapiens, Harmonizome dataset Sci-Plex Drug Perturbation Signatures

SNS-314 Mesylate 10µM perturbation in MCF7 cell line at 24h timepoint (Sci-Plex)

Set type: drug perturbation
Association: gene-drug perturbation associations by differential expression of gene following drug perturbation
Measurement: gene expression by RNA-seq

Increased expression (500):
ZNF217, HSPB1, BCAS3, NAV1, INPP4B, USP32, CCND1, TRIM37, SYTL2, SMAD3, IGF1R, SCD, MRPL13, TANC2, TFF1, FOXP1, FLNA, AREG, CUEDC1, ABCC3, RPL12, NT5C2, DTNA, PBX1, KRT81,
POTEF, KRT80, ATXN1, RPS11, SAMD12, CSDE1, GTF2IRD1, RPS18, ACTG1, BCAS4, PACS1, GSE1, HIF1A, RPL15, RPL37A, WWP1, ZFAND3, ENSA, RPS2, ANKRD11, SEPTIN9, VMP1, RAD51B, SARS2, PTK2,
MLPH, MSI2, FUT8, IARS1, AARS1, RPL13A, RPLP0, ERRFI1, PAWR, ARFGEF3, PABPC1, FNBP4, RPL18, ERC2, CADPS2, FHIT, RACK1, THOC2, LARP4B, LPP, GDF15, ANKRD28, COG5, PPM1D, SETD5,
LDLRAD4, EHMT1, RPS8, RBPMS, BAIAP2L1, RPS5, RPS6, ZKSCAN1, PSME4, ZNF292, ASCC3, TBL1X, PAN3, ZFP36L1, RBM47, LGALS3, UBL4A, XBP1, RPS19, BCAS1, TRIM33, EIF4G3, SRPK2, RPS6KB1, UBR5,
EEIG1, SOX4, RAB11FIP1, RPS3, IER5L, TTC28, SLC7A5, FOXA1, PTPRN2, MACC1, RPS17, TNIK, ITGA2, SPIRE1, FOXO1, MDM2, RPL14, SLC4A7, RPL30, CXXC5, ST3GAL1, NAV2, RPL29, NR6A1, GOLGA4,
RPL35A, TBC1D5, STRBP, BABAM2, CLDN4, MAP4K3, SQSTM1, CELSR2, RPL11, ZCCHC7, MTHFD1L, RPS24, ATXN2, SEMA3B, TRIO, FNDC3B, RNF216, ARID4B, PTPRE, DOP1B, RPS29, IMMP2L, STK39, SAMD4A, TNFRSF21,
GPRC5A, ELF3, EIF4B, LHFPL2, PRRC2C, ARHGAP12, PPFIA1, N4BP2L2, NCOA3, TASOR2, USP3, GAB2, ABCC1, CLIP1, ORAI2, ATP9A, PRKCA, PTPN12, CCDC125, TIAM1, PLCB1, WSB1, BLTP1, FGF13, BAZ1A,
ZMIZ1, CELF1, CBFA2T3, HDAC8, AVL9, STC2, WWC1, EPRS1, AGAP1, APP, WNK1, RPS7, NCKAP1, NIBAN2, MYADM, ARIH1, BMP7, CLDN3, GNA14, PRDX5, BRD3, UBE2I, TNPO3, RPS16, UBE3C,
CNNM2, CLTC, ADGRG6, RPS13, RPL19, RPL28, S100A14, HLCS, IRF2BP2, DIP2B, ADAM10, MAPK6, CENPB, PIK3CB, FNBP1, RPS9, PREX1, RPL6, TANK, TFDP2, CFAP97D1, MTSS1, PRKCH, ESYT2, GMDS,
EIF3E, RPS27, ZNF148, ABLIM1, RPSA, RAB7A, PFKFB3, CASK, SPAG9, RPL18A, BMERB1, UBR4, TACSTD2, GART, LCOR, TNFRSF12A, LARP4, CYRIB, SRRM2, AQP3, SRBD1, CARMIL1, BRWD1, CLMN, RPS6KA3,
PTPN3, ZMYND8, PGPEP1, ABL2, BLTP3A, SVIL, ECPAS, SUMF1, KIAA1217, MON2, AGPAT3, KLHL24, CAPN8, CDPF1, EIF2S2, RAD9A, SLC7A1, SET, SPATS2L, PRPF38B, RPL3, EIF5B, IWS1, ARPP19, CLU,
CUX1, SEMA4B, IL4R, SEPTIN11, SH3D19, HSP90AB1, SIMC1, DNMBP, NCOR2, ANKS1A, RHOC, CCAR1, HIBADH, KPNA6, SPOCK1, ACTN1, ZDHHC7, SASH1, RBMS1, MAP4, GATAD2B, FTH1, RSL1D1, ACYP2, TPR,
RPL8, CCDC88C, HSP90B1, RPL32, PDLIM5, CEACAM5, OSBPL1A, TKT, FOXO3, SLA2, TTF1, ITCH, CALU, GOLM2, PLEKHA5, RPS14, DENND1A, ZNFX1, ABHD2, ANKIB1, FTL, TBC1D16, RALGAPA2, DDX56, PPM1E,
MTDH, MEF2A, PRSS8, PLD3, MLEC, PRKX, VEZF1, GIPC1, NUMB, HSPD1, SYNGAP1, CDYL2, ATXN3, PPP2R5C, SH3RF1, ETFA, SMURF2, RASSF3, HEATR6, SEC31A, NOTCH2, ECE1, B4GALT5, VIRMA, KLF3,
GEMIN5, TMPRSS4, WWC3, NEMF, DDIT4, PDXDC1, IGF2R, RPL4, STX16, RPL21, ERBIN, SND1, IREB2, ZBTB46, KMT2C, SETD2, PTMA, YME1L1, NOL10, FAM107B, SNED1, KDELR1, LARS1, ITGB6, ABCA3,
ZNF609, STOX2, SBF2, SKIL, DMGDH, SUGP2, EXOC4, TXNRD1, BRD4, SLC3A2, PDZD8, TNKS2, ZNF91, HSPA4, PCDHB16, ZNF710, ZBTB7A, GSN, CYTH1, SAMD8, DYNC1H1, MAP1B, PUM1, ERBB3, MAP3K5,
EMSY, NUDCD3, HIVEP1, CHD9, RPL27A, R3HDM1, PIK3C2A, MREG, SMURF1, RPL7A, COPB2, CAMKMT, TUT7, GLO1, BBX, DLGAP3, UBC, NOLC1, RHOQ, SHROOM3, HNRNPC, UBE2G1, FOXN3, MLLT10, BMPR1A,
ATF7IP2, PPP2CB, RAB5A, FOXK1, KDM4B, ADCY5, LASP1, INSR, GCN1, PPP4R2, HSPA9, UBAP1, TRAF3, APOLD1, DBNDD1, RPS6KA2, LDAH, SLC7A11, SUCO, AAK1, TPD52, SH3PXD2A, PCNX1, ST8SIA6, POM121,
ROCK1, SH3BGRL, OAZ1, CDYL, OCLN, TLK2, ARHGAP32, IP6K1, PHLDA2, RSL24D1, PRXL2A, CCT4, SLK, NBPF15, DDX55, DFFA, MXD1, RNF41, ADAR, METTL2A, CAPZB, VPS54, CBX1, SLC25A13, ESRRA,
UBE2E2, RSF1, CD63, KMT2E, MLXIP, C1orf159, RPLP2, UBE2H, MORC3, HEATR1, ABTB2, TMSB4X, PTEN, TBC1D14, YPEL2, GCC2, MAP7, VPS13C, UBE3A, RPL36, SEC22A, ZNRF1, TMOD3, GLDN, MARK3

Decreased expression (500):
SEMA3C, GFRA1, KRT8, MALRD1, ESR1, EVL, GATA3, SULF2, BRIP1, SLC39A6, SLC24A3, WWOX, PLXDC2, PKM, AGR2, NRCAM, GPC6, EMP2, SYNE2, BPTF, MKI67, KRT19, SLC38A1, TRPS1, ENO1,
MED13L, ATAD2, FZR1, SCUBE2, MACROD2, H3-3B, LLGL2, TMEM164, PARD3, CTNND2, PBX3, PMEPA1, NRG3, NAALADL2, TMEM150C, SDK1, MAST4, THSD4, ADCY1, ADAMTS19, ANK3, DNAJC1, NCKAP5, NRIP1, BASP1,
CADM1, CALCR, VPS13B, PTPRG, KAT6B, PCDH7, HECW2, PPP3CA, GAPDH, TPM4, BCL2, PARD6B, KYNU, AKAP9, ERBB4, HMCN1, IRS1, LRP1B, HS3ST3A1, P4HB, ACSL3, FGF12, PLEC, CLSTN2, MB21D2,
LMBR1, ABCC5, SIDT1, NECAB1, NUCKS1, CENPP, TMEM64, TMTC2, MYOF, PARD3B, IFI6, DCDC2, ELOF1, NPAS3, PRKDC, TET2, MED13, RAB31, CTSD, CEMIP2, TPI1, AMZ1, RGS6, COX6C, RHOBTB3,
IQGAP1, SPTSSB, SFXN2, ARL15, SYT1, ATP2B1, LARGE1, ASPM, CHLSN, RCOR1, POLR2L, TUG1, HSP90AA1, YWHAZ, GPATCH2, FRMD5, POLR2A, MYO5C, SMIM14, TPM3, TMBIM6, MLLT3, EIF4G1, FREM2, LDLR,
AHNAK, KSR2, COX8A, SLC1A5, APBB2, PPDPF, SGCG, GABPB2, PKP4, HS6ST3, UBTF, ATXN7L1, KRT18, VPS72, PIK3R1, ANKS1B, CSTPP1, RC3H1, ELF2, FBXL17, ARHGAP24, STXBP5, ITPRID2, NPNT, LSM14A,
VCP, NUP160, ADIPOR2, LYPD6, PITPNC1, PRLR, STARD10, SLC12A2, CACNG4, PRKCE, DIAPH1, NCAM2, PRC1, CLPTM1, S100A10, TRIP12, AK1, MCM4, NR3C1, UGDH, SLC6A14, MAP3K2, KANSL1, JAK1, EXT1,
PCYOX1, TRERF1, SETX, DENND1B, MAGI3, GPR137, MAPK1IP1L, KDM2A, CBX5, KNL1, OSBPL10, SIK3, PDZRN3, VKORC1L1, CRYBG1, BRCA1, FBP1, RNF43, RERE, TRIM24, NCOA2, PTPN1, CRK, CENPF, DHCR7,
EPHA7, CDH18, EXOC6, ARID2, SMYD3, ASH1L, VDAC2, MVD, UBE2K, MYO16, ZFHX3, GPR137C, SNX29, CEP350, COL5A1, EZR, TUBA1B, BRI3BP, PTGES3, SLC43A2, ATRNL1, CENPE, TEAD1, NHERF1, TNRC18,
COL4A5, CYBA, H2AC6, RASSF8, TEX14, BMPR2, CYP20A1, SPATS2, UBB, NCAPG2, PIAS1, GNGT1, CREBBP, CCDC170, SACK1B, SSH2, LGALS3BP, OPA3, REV3L, FANCA, GALNT6, PSMD6, SSR1, RAB10, FIGN,
PPIB, PTTG1IP, SRSF4, PTGES2, SMG6, PCLO, SPOP, SNRPB, NOTCH3, SLC25A21, NOS1AP, ZNF638, ANLN, PDXK, DAAM1, GLCCI1, UBE4B, EMC10, SPOPL, PSMD12, ITGB4, NBEAL1, GALNTL6, TJP1, EPHA4,
PIK3C2B, REEP5, USP37, TNRC6C, DNM2, MAN2A1, STC1, AGR3, TENM3, ARSG, GNB1, NR2F2, MTHFD1, BRCA2, HDLBP, MYBL1, TMEM131, COPE, PCNT, PPP1CA, SMC4, SYTL4, SPPL2A, COL12A1, LRP10,
C21orf58, WDFY3, UNK, KMT2A, NOL11, H2BC5, NEDD4, WDR45, MEPCE, CANX, MAN1A2, IGSF3, DCPH1, RPN2, RTN3, SUPT4H1, SKA2, PSMA7, RMND1, ASTN2, LPCAT1, NPEPPS, PPM1L, GNAQ, KDELR2,
NSD1, GRHL2, MIDEAS, PLCB4, CA4, LY6E, HNRNPUL1, TMCC1, VKORC1, TRIM25, JMJD1C, GDI2, SSR4, MZT2B, ATP2A3, IDH2, BICD1, DSCAM, TMEM184C, OS9, CEP128, GALC, DIAPH2, NR4A1, TOM1L2,
MMS19, H3C4, CFAP44, ATP2A2, MAP3K3, ENPP1, PLK2, SELENOI, KIF4A, INO80, TSC22D1, SCARB2, NVL, AVEN, SKI, E2F7, PPP1R21, THADA, DOCK1, TACC1, FTSJ3, YWHAE, MMP16, EPC2, CPA6,
PPP2R5E, MGST1, ABCA2, SYNGR2, TMPO, ARHGAP10, ADARB1, TPX2, SPINT2, HNRNPAB, ARL6IP1, PCNX4, GREB1L, ANAPC16, KIF20B, FRYL, SOS1, RAB8A, DHTKD1, ICMT, CCNF, NBEA, APRT, SOD2, SNX14,
TMX1, PLOD2, DOCK8, DDX6, HELLS, CALR, KANSL1L, SCAMP2, ELP2, MAST2, MAU2, SENP6, H2BC8, PPP6R2, LYPD6B, LDHA, ATRX, ANKRD13C, TBCA, AIF1L, IDE, HNRNPA2B1, USP1, H2AZ2, EPHA6,
PLEKHA6, CDC42SE2, TOP3A, QKI, TNFRSF11B, ZNRF2, CYP1B1, GNAS, PATJ, JPT1, TFAP2C, CTNNA3, MYL6, BSG, DLG1, DAD1, CENPN, CERT1, SFPQ, PPP2R3C, FCHSD2, MECOM, SGMS1, PLXNA4, ST7L,
DHCR24, ZNF804B, DGKH, PGRMC1, SLC9A1, SUCLG2, PDCD4, ACLY, DDX46, GPER1, TK1, ENTREP1, SLC4A10, DDX17, SULT2B1, DIDO1, THRAP3, RNF111, ZBTB4, UGGT2, SSBP3, PBRM1, KIAA1549, SNTB2, PLXNA3,
CDCA2, BCLAF1, FMN1, ARTN, EP300, NT5DC1, SPTBN1, OGFOD1, UTP20, LDOC1, DLG5, RRM2, PPP1R10, MDGA2, RANBP17, KIF13A, HUWE1, PHACTR2, TRIM62, ATF5, PHPT1, CAMK2G, SLC25A25, TM7SF2, MPDU1
